Gene list: LJP006 HME1 3H-canertinib-0.37
Species: Homo sapiens
Database: Enrichr library LINCS L1000 Chem Pert
Set type: genes differentially expressed after treatment with a drug or compound
Resource: https://clue.io/

Up-regulated or higher (59):
- ABHD4 (abhydrolase domain containing 4, N-acyl phospholipase B)
- ACSL3 (acyl-CoA synthetase long chain family member 3)
- ADH1B (alcohol dehydrogenase 1B (class I), beta polypeptide)
- ANXA1 (annexin A1)
- ANXA4 (annexin A4)
- APOD (apolipoprotein D)
- ASNS (asparagine synthetase (glutamine-hydrolyzing))
- BLVRB (biliverdin reductase B)
- C6orf62 (chromosome 6 open reading frame 62)
- CBS (cystathionine beta-synthase)
- CDKN1B (cyclin dependent kinase inhibitor 1B)
- CEP57 (centrosomal protein 57)
- CHAC1 (ChaC glutathione specific gamma-glutamylcyclotransferase 1)
- CLU (clusterin)
- CNPY3 (canopy FGF signaling regulator 3)
- CPVL (carboxypeptidase vitellogenic like)
- CXCL12 (C-X-C motif chemokine ligand 12)
- DAPK1 (death associated protein kinase 1)
- DDIT4 (DNA damage inducible transcript 4)
- DEPP1 (DEPP autophagy regulator 1)
- DHRS3 (dehydrogenase/reductase 3)
- DKK3 (dickkopf Wnt signaling pathway inhibitor 3)
- FGFR3 (fibroblast growth factor receptor 3)
- FOXN3 (forkhead box N3)
- FXYD3 (FXYD domain containing ion transport regulator 3)
- GREB1 (growth regulating estrogen receptor binding 1)
- HAUS4 (HAUS augmin like complex subunit 4)
- HERC5 (HECT and RLD domain containing E3 ubiquitin protein ligase 5)
- HERPUD1 (homocysteine inducible ER protein with ubiquitin like domain 1)
- HMG20B (high mobility group 20B)
- HOXB7 (homeobox B7)
- HSD17B6 (hydroxysteroid 17-beta dehydrogenase 6)
- HSPB8 (heat shock protein family B (small) member 8)
- ID3 (inhibitor of DNA binding 3)
- IGL (immunoglobulin lambda locus)
- IRS2 (insulin receptor substrate 2)
- JCHAIN (joining chain of multimeric IgA and IgM)
- MAOA (monoamine oxidase A)
- MAOB (monoamine oxidase B)
- ME2 (malic enzyme 2)
- MSMB (microseminoprotein beta)
- NEBL (nebulette)
- NFIL3 (nuclear factor, interleukin 3 regulated)
- PIR (pirin)
- PLAC8 (placenta associated 8)
- PLCB4 (phospholipase C beta 4)
- PSAT1 (phosphoserine aminotransferase 1)
- PSPH (phosphoserine phosphatase)
- SCGB1A1 (secretoglobin family 1A member 1)
- SERPINA3 (serpin family A member 3)
- SLC7A11 (solute carrier family 7 member 11)
- STOM (stomatin)
- TFF3 (trefoil factor 3)
- TM4SF4 (transmembrane 4 L six family member 4)
- TMEM47 (transmembrane protein 47)
- TRIM29 (tripartite motif containing 29)
- TSC22D3 (TSC22 domain family member 3)
- WARS1 (tryptophanyl-tRNA synthetase 1)
- XBP1 (X-box binding protein 1)

Down-regulated or lower (73):
EMP1 PHLDA1 PTX3 CCND1 ASPH SPRY2 CCL4 CD9 CXCL8 CCL20 EIF4A1 ADAMTS1 MYO6 TOP1 EGR3 COXFA4L2 ANGPTL4 MMP9 SPRY4 DUSP2 STC1 SELENOP CBLB HMGA2 BMP2
CKAP4 CA12 DUSP4 IFITM1 MYC PLAUR CXCL1 AREG CHIC2 FOSB PTGS2 PI3 JUNB SATB2 FOSL1 LIF CRISP3 FBN2 SERPINE2 OSBPL10 G0S2 ELK3 TM4SF1 CTBP1 CCNE2
NR4A2 DUSP5 PNP SERPINB1 ICAM1 PLAT AMPD3 YES1 H2BC12 DUSP6 IER3 SINHCAF IL1B HBEGF JUN MAFF TRIB2 PHLDA2 SERPINB2 IL6 SERTAD2 KYNU CYP27B1
